Organism: Homo sapiens
Source: Enrichr library LINCS L1000 Chem Pert
Set type: genes differentially expressed after treatment with a drug or compound
Resource: https://clue.io/

Up-regulated or higher (31):
- NRIP3 (nuclear receptor interacting protein 3)
- PROM1 (prominin 1)
- DHRS7 (dehydrogenase/reductase 7)
- ITGB2 (integrin subunit beta 2)
- CD74 (CD74 molecule)
- TMPRSS3 (transmembrane serine protease 3)
- PGRMC1 (progesterone receptor membrane component 1)
- IL12A (interleukin 12A)
- B4GALT1 (beta-1,4-galactosyltransferase 1)
- ACTL7A (actin like 7A)
- ART3 (ADP-ribosyltransferase 3 (inactive))
- NOS2 (nitric oxide synthase 2)
- MAGEB2 (MAGE family member B2)
- LOXL3 (lysyl oxidase like 3)
- LMX1B (LIM homeobox transcription factor 1 beta)
- NPAS2 (neuronal PAS domain protein 2)
- TAF6 (TATA-box binding protein associated factor 6)
- ITGA2B (integrin subunit alpha 2b)
- DLG3 (discs large MAGUK scaffold protein 3)
- ANXA2P3 (annexin A2 pseudogene 3)
- ARHGAP25 (Rho GTPase activating protein 25)
- AGER (advanced glycosylation end-product specific receptor)
- PPFIBP2 (PPFIB scaffold protein 2)
- MFNG (MFNG O-fucosylpeptide 3-beta-N-acetylglucosaminyltransferase)
- ABCC1 (ATP binding cassette subfamily C member 1 (ABCC1 blood group))
- BET1 (Bet1 golgi vesicular membrane trafficking protein)
- ACTL8 (actin like 8)
- XBP1 (X-box binding protein 1)
- TMEM132A (transmembrane protein 132A)
- ID4 (inhibitor of DNA binding 4)
- EIF1B (eukaryotic translation initiation factor 1B)

Down-regulated or lower (33):
AP1M2, AP3D1, ARHGAP28, ASPH, ATXN2L, CALM1, CAPRIN1, CCL8, CIAPIN1, CIZ1, CLTA, CREBL2, ETAA1, FBXO9, FLJ42627, GADD45B, GAP43, GAPDH, GTF2E2, H2BC8, HDGFL3, HMBS, HPRT1, KLHL27, MAP2K2,
MRM2, NOL3, OGDH, PHKA1, PTK2B, RASGRF1, RELB, STIMATE

Gene list: CPC007 HA1E 24H-stock4s-72743-10.0
